# amiloride-1970

Organism: Homo sapiens
Source: Enrichr library Old CMAP
Set type: genes differentially expressed after treatment with a drug or compound
Resource: http://www.broadinstitute.org/cmap/

Up-regulated or higher (100):
TYMP, ABCG4, SBNO2, EFEMP2, SUGP1, RNGTT, KLF13, LRRC15, ILKAP, PRKX, MAST2, LY6E, RUNX1-IT1, MMP19, TTLL4, ZNF335, HEG1, TINF2, GFOD2, OVGP1, SLC15A2, SND1-IT1, BICRA, PPP1R7, AGA,
TRAPPC10, ARRB2, CALM1, SUPT6H, PKD1, ENOX2, MGAM, BSCL2, VAC14, CDC25C, WWC2, EFNA5, TMBIM1, EMC1, RABGAP1L, LRRN3, MAGED2, TNFAIP1, MDC1, FMNL1, TRAPPC14, ST3GAL1, UBQLN4, ELOVL5, SLC23A2,
ELMO2, ACVRL1, FAM53B, ARPC4, TAF12, LENEP, HIRA, PPIEL, ARHGAP4, OTUD3, CALHM2, TBX21, SLC4A7, DNAJC1, ZNF821, TSC2, LOC100170939, H4C11, FTO, ASPH, CADM1, SLC4A2, CLPTM1, CYLD, USF2,
TULP3, NTRK3, CLCN6, PDS5B, CRNKL1, LILRB3, PRKACB, TJP2, MINDY3, F11R, TPK1, COG5, SLC39A1, BSDC1, SLC15A3, FRAT1, TMT1A, GADD45B, DDX49, MZF1, KIFC1, MPPE1, CANT1, ERCC4, DYM

Down-regulated or lower (100):
ABCF3 AIRIM ANKRD11 ANXA6 ARGLU1 ARID5B BATF3 CCDC6 CCNP CD248 CD302 CEND1 CHMP3 CNP COQ6 CRTAP CRY1 CTSK DBF4 DCLRE1B DENND1A DGCR11 DNAJA4 DOK3 DUSP11
ECT2 EFL1 EXD2 EXO1 F13A1 FAF1 FHL3 GALT GBP2 GIT1 GMEB1 GNG10 HEATR3 HGSNAT IFNA17 ITGAV KCNN2 LOC100127972 LOC100288387 LOC285830 LONRF3 LRRC37A3 MACIR MAPKBP1 METTL18
MITF MPC1 MPP3 MYO19 NABP2 NMI NOD1 NPM3 NR1D2 NT5C OR7E156P PADI1 PAFAH1B3 PAK1IP1 PARG PEMT PFKFB3 PIK3R5 PNRC1 RAB4B RBM47 RECQL4 RGL1 RNF144A SECISBP2
SELENOW SELP SETD1B SETMAR SHPK SIRT1 SLC25A40 SLC50A1 SLC7A7 SMARCAL1 SPOUT1 SUCO SUPT3H TESK1 TMA16 TMEM127 TMEM50A TOB1 UGGT2 UTP11 VPS39 YTHDF3 ZNF140 ZNF184 ZNF443
